GSE100217_2_v_3_ethanol_mouse
Mus musculus (genes given as human orthologs), Harmonizome dataset RummaGEO Drug Perturbation Signatures

strain/background c57bl/6 /variation wt brain sex male age postnatal day 7 saline somatosensory cortex vs strain/background c57bl/6 /variation p53 ko brain sex male age postnatal day 7 saline somatosensory cortex (RummaGEO, )

Study: GSE100217
Link: https://rummageo.com/term-search?q=GSE100217
Set type: drug perturbation
Association: gene-drug perturbation associations by differential expression of gene following drug perturbation
Measurement: gene expression by RNA-seq

Increased expression (522):
GRIN2D, PALM2AKAP2, MBD6, MYH6, FLII, NUMA1, COL27A1, RFX1, CAMTA2, SYMPK, RECQL5, FRMPD3, TTBK2, CCDC9B, TRIO, FRYL, KHDC4, FLRT1, ZFHX2, CSPP1, SUPT20H, DMPK, MYLK3, DNASE1, AFF2,
PACSIN1, DDX4, KIF5A, ANKFN1, FAM227A, DLGAP2, RIMBP2, MAST1, SPTBN4, NEFM, PFAS, SBNO2, TNXB, PEG10, SPEN, CR2, CHTF8, SOBP, PDE10A, ZNF276, SSH3, PRKAB2, DVL1, TMEM131L, LUC7L3,
TNRC18, PRDM2, ZNF182, WIPF3, DNHD1, FAM193B, PABPC1L2B, ZBTB16, COL15A1, SPACA6, RNASEL, PLAG1, GPATCH8, PLEKHA5, TENM2, PRPF40B, MDN1, PXDN, KCNT2, ZDHHC23, RBM28, MYH9, CARMIL3, CABP7, BMS1,
CRACDL, DZIP1L, SCAF1, KRABD3, C1orf226, JAG2, PRRC2C, ACIN1, ARGLU1, WSB1, AGAP2, PCDHGC3, SMG1, HS6ST3, ADAP2, KMT2B, THOC2, GPR17, FBF1, NTS, COL11A2, KIFC2, UPF3B, USP51, PCM1,
NR2C2, GOLGB1, PRPF39, ZCCHC7, GRIA2, CCNL1, CELSR3, CDH23, GOLGA1, RUFY2, GOLGA4, L3MBTL1, LRCH3, SMG5, LRRC7, ZFC3H1, RYR3, DAAM2, MINK1, TPPP, CARM1, UBAP1L, ATP11B, MARK2, PRP4K,
ROBO3, SAFB2, SYNE1, KRT7, PERM1, ADAMTS20, XKR7, THRA, STK26, PKD1, CEP95, TAOK2, PCDHA10, PCDH15, PLEKHN1, ZNF710, DSCAML1, BCAS1, CNTRL, CDC42BPB, KIAA0753, CMIP, MYO1A, PCDHGB1, EQTN,
RFC1, BSN, SPTBN2, CHD3, ANKHD1, NOS1AP, RREB1, ZNF142, ZC3H18, MAPK15, PCDHA1, LMTK3, TTLL3, NBEAL2, ZHX2, CSF3R, TNR, ZFR2, ACTC1, HOOK1, FOXK1, SFXN2, CCAR1, ADAMTS4, UNC79,
L1CAM, E4F1, DNAJC13, DGKQ, CTBP2, DST, RYR1, BICDL1, PSD, MTA3, SREK1, RADIL, DOCK6, MYO19, GCFC2, LSM11, TMEM181, PCNT, ZBTB12, NKTR, NEK10, CHMP4C, ZNF236, C17orf75, UPF1,
MYBBP1A, DYNC1LI2, PLCH2, BCL9L, TECPR2, CC2D1B, GARRE1, CALCOCO1, GRIP1, CNTN5, EML6, SUPT16H, KIF21A, ARHGAP45, NRBP2, DAB2IP, CHD6, INO80, DDHD2, INTS6L, CCDC171, OGT, ADAR, SIPA1L3, DRP2,
CDC7, GSE1, MAT2A, IRS1, MYH4, CCDC66, DOT1L, CCNL2, CLIP2, PM20D2, GPRIN3, LANCL3, BMAL2, SHANK1, MAMDC4, CHD5, VCL, UTP20, USP28, ECHDC2, KCNH4, ZNF692, CROCC, OXSR1, GRIK3,
ARID4A, DDX23, KCNG1, ADAMTS10, TENM1, CACNA1H, PLXNA2, RARA, PTPRN, STAC3, SON, RTEL1, SCRIB, ICE1, GUF1, ANKS3, PCDHA7, LCA5, ARHGEF17, FAM120C, ZMYM6, NIN, NEFH, AIRIM, ZGPAT,
PCDHA12, PNN, SORBS1, TTLL4, SCRT1, OR52H1, CEP164, SLTM, LRRC45, COL7A1, SERAC1, TTC14, MAN2A2, CEP162, C4orf50, CENPE, CEP290, PLEKHG4, SPTB, RAB11FIP3, ST3GAL1, DGKG, SRRM2, DMRT2, SLC24A2,
MPDZ, GABBR2, HTR2C, CEP250, ANK1, CEMIP, PDZD7, CIZ1, CD46, PRKCG, MTHFR, SDS, VSIG2, YLPM1, PNISR, NFIX, RNF112, GAS7, SCN5A, TCF20, ZNF605, KIF15, SFSWAP, ARK2C, KIAA0319,
ALPK1, PCDH1, SLF2, CNOT3, CEP131, KCNA3, NRP2, TRMT13, TCOF1, SIPA1L1, FAM161B, YEATS2, CIT, CEP135, CC2D1A, FAM13B, UPF2, PCDHA9, KATNIP, KMT2D, ZMAT1, GABRB2, DIO2, DKC1, RBFOX1,
SPX, RBM5, ANKS6, KLHL34, SNAPC4, FLNB, MAPK4, SYNGAP1, GLG1, MICAL2, FMNL1, RGS11, SLC25A42, ZBTB37, CABIN1, TTC28, USP48, AHNAK2, ADAMTS3, MAP3K9, DNASE1L2, SRCIN1, TIA1, SHROOM3, ADCY6,
PFKP, RBM41, TASOR, VASH1, ZNF638, CLK1, GRID2IP, UBP1, TRANK1, MKI67, SLC16A14, OBSCN, STARD9, CACNA1G, TRIM56, DENND6B, PLEC, NEK1, RXFP1, PRPF38B, COL5A1, ELFN2, CTTNBP2, YPEL4, KIF21B,
HHIP, ANKRD52, TSPOAP1, PTPRU, TASOR2, SHANK3, PTPRS, KCTD13, PCDHAC2, SCN9A, ZNF445, OTOF, DNAJC1, ASH1L, SHFL, ZSCAN26, ARHGEF10, FNBP1, CSMD2, JAKMIP2, CCDC39, SNRNP70, CACNA1D, UNC13A, C14orf39,
SFI1, ATXN2L, MYO9B, FHIP2B, LENG8, TRPM7, TNK2, PPIP5K2, TAF15, ZC3H7A, CELF5, NCKAP5L, GPR63, TIMP2, LUC7L, CGN, RPH3A, TRO, ANKRD63, TSC1, MAP4K2, SDK2, TTR, SHC2, ADRA1D,
RIF1, ANKRD16, ALDH1A3, SMC4, KCNT1, HR, VWA5B2, STK38, KHSRP, COL19A1, SRCAP, EVI5L, PCDHGA4, CACNG2, GNB1L, ITPR1, TMEM210, CUEDC1, MARCHF4, OVGP1, ZNF335, ADNP, RSRP1, FNBP4, CEMIP2,
PAXBP1, CEP152, ZNF804A, OSBPL10, POU3F4, AFM, GAREM1, KCNJ9, BOD1L1, ITGB1BP2, ZNF609, FLNA, SLX4, SHC3, CCDC57, PFKFB2, NFASC, SCAF4, KMT2A, MTX3, EML5, ZNFX1, RNPC3, TENM3, KLHL18,
AHI1, PLEKHA6, TSHZ2, P3H3, HMGN5, MED12, ELFN1, STAG3, ARHGEF1, COL24A1, NPAS4, WWC1, CENATAC, ODF2, KANSL3, CATSPERG, SZT2, GON4L, FN3KRP, CLASRP, BAHCC1, PTPRN2

Decreased expression (300):
CRYGC, PET100, RPL13A, ALAS2, MRPS21, RPL31, RPL36A, VTN, RPL30, RPL28, PFDN1, NDUFV3, SLC22A14, NDUFA7, KRT27, RPL23, ATP5MK, FABP5, RPS27L, RPL41, ARHGDIG, NDUFB5, MRPL54, RPL26, CCDC107,
ATP5PF, A1CF, TMEM223, CA13, RPL24, HIGD1B, MYL6, RPL15, RPL32, CA1, RPS28, RPS9, NDUFS6, NDUFB11, MRPL23, KRT12, ATP5MG, MPZL2, NAA38, RARRES2, MIF, TIMM8B, GNG10, HLA-DQA1, NDUFB10,
RPL10A, COX4I1, XPNPEP2, F13A1, SLFN14, ULK4, CLEC4D, SELENOK, CCDC152, TMBIM4, ESD, PSMB4, ATP5PO, FTH1, RPL13, S100A13, TMEM242, NDUFA2, RPS5, OSTN, EEF1B2, CUEDC2, LSM3, TMEM256, NDUFA13,
RPS26, RPSA, RSPH9, TMA7, TMEM126A, EIF3F, ATP5F1C, ATP5F1E, H3-3A, RPS3, PSMB6, PF4, SLIRP, NDUFC1, RPS24, DYNLRB1, RPL37A, CMA1, RPS23, HINT2, RPL11, RPL38, RPL27, EEF1A1, RPL36AL,
HSD17B3, RPS15A, TOMM7, PSMB10, RPS10, ANKRD7, TUBA1B, RPS8, RPL14, NDUFA5, RPS18, NDUFA3, RPL12, POLR2K, CDKN1C, NDUFB4, RPS29, GNG5, PSMB3, CETN2, PAFAH1B3, RPL23A, GNG13, CD72, COX7A2,
HSPB2, STARD10, SSR4, CPA2, SMIM26, LARS2, UQCRQ, LYPD2, MRPL14, NDUFB8, RPL9, OAZ3, RPL10, SERP2, NDUFS8, PCOLCE, NHP2, CDC50B, C8orf88, GRIP2, COX16, GCAT, RPL27A, COX7B, TUBA1A,
GPX4, RPS15, COX6B1, UBE2U, RPL36, PPP1R11, COX20, NTAN1, PFDN4, RPGRIP1, NDUFV2, RPS21, RPL34, H3C13, FIS1, DCTPP1, TMEM171, RPL35A, TMEM52, NENF, FTL, FAM180A, SUMO2, TRPT1, SNRPD2,
BLVRB, MRPS24, MPC1, GABARAP, NDUFA12, CST6, DAPL1, COPS9, PRDX4, ATP5ME, RPLP2, AURKAIP1, UQCC2, SOD1, LGALS1, RPS19, IL13RA2, FBXL22, TMEM258, RPS13, RPL18A, HSPB3, POLR2F, RPS4X, ATP5MF,
FAU, RPL21, RPS20, RPS14, IL2, CCNI, RPL18, RPS11, TRAPPC2L, PPIA, RPL22L1, IFT27, NNMT, RPS16, NNAT, SNRPE, NDUFB2, IGFBP6, EIF3H, CSRP2, TBCA, KLK8, EIF3K, TMEM147, RPS6,
TMSB4X, SEC61B, SDHC, NDUFC2, IGFALS, SEC61G, NDUFB7, BAG1, RPS3A, AGT, ATP5PD, RPL19, LOX, MICOS13, LRRC17, NDUFB1, EIF3E, SDHB, PLAC9, RABAC1, CRABP2, SVBP, RPS2, MAP1LC3A, ATP5MJ,
RPL7, CIB2, RAB5IF, S100A1, IRX3, UBE2L6, IFTAP, TYROBP, RPL17, DYNLL1, CRYAB, IGF2, RPL8, PFDN5, ELOB, RPS25, IMMP1L, RPL39, RPLP1, TMEM160, RACK1, RPS27A, BOLA2B, GNG11, FMC1,
SF3B6, RPS17, MRPL33, PLAC1, NDUFA8, USE1, COL3A1, TUBB, MRPL30, LCN2, MGP, BLOC1S1, RPLP0, RPL35, DRAP1, COX6A2, RPS7, NDUFA11, NDUFB9, UQCRH, HINT1, RPL7A, NDUFB6, GMFG, H3C1
